Organism: Homo sapiens
Source: Harmonizome dataset NIBR DRUG-seq U2OS MoA Box Gene Expression Profiles
Set type: drug perturbation
Association: gene-drug perturbation associations by differential expression of gene following drug perturbation
Measurement: gene expression by RNA-seq

Increased expression (7):
ARF1, RPS16, MYL6, TRAP1, RPLP1, ROMO1, SPATC1L

Decreased expression (1):
- CDC42EP2 (CDC42 effector protein 2)

Set: BB-01-IO76_10uM
Dose=10uM, Aspartic Acid (Novartis, 5960)
Link: https://pubchem.ncbi.nlm.nih.gov/compound/5960
